Organism: Homo sapiens
Source: Enrichr library RNAseq Automatic GEO Signatures Human
Set type: genes differentially expressed between conditions of a GEO RNA-seq study

Up-regulated or higher (249):
ZXDB PIGZ RLF RFTN2 OR6M3P CYP3A4 UGT1A8 TRMO RNF207 NAA11 ZNF160 CYP2S1 MSX1 SLC30A10 RND3 CFAP206 PRR25 VPS26AP1 PER2 PSEN1 INHCAP ZACN ZPBP2 RP11-3J10.7 TMEM94
CLDN12 NEK8 RAPGEF2 BNIP3P39 LPAR2 RP11-204K16.1 MEF2D ADIRF RP11-241F15.3 DEAF1 COLEC10 ENO1P3 RAB9B RESF1 MYO7A PER3 ZNF266 FHIP1B PTPRH ST3GAL4 ARHGEF18 MYLIP PTPRT EP300 GTF2H2B
BMP2 PPM1E HERC2P4 TMEM233 ODAD1 ZSWIM1 CYP3A5 ZNF175 GCNT7 HLA-DRB1 BNIP5 USP6 MSANTD3-TMEFF1 IGKV4-1 HEPH IL6R TP53TG5 FNTAP2 LANCL3 HERPUD2 POLRMTP1 GPRC5A BP-21264C1.1 VEGFA PM20D1
SMAD3 LRRC24 NDRG1 TLL2 SMIM5 C8orf33 PKDREJ RP11-26J3.4 FBXO32 HSD17B2 SLC23A3 GDF5-AS1 SLC2A5 TBC1D3I SLIRP-OT1 TM4SF4 BLCAP TSTD2 FAM107B BHLHE40 LMO7 TMCC3 COX6B2 PMP2 RP11-241F15.10
CKB BEST1 RP11-757F18.3 LGI4 OSGEP SPP1 TNFSF9 EML6 ZNF773 WSB1 CAPN14 CNFN LRP4 ANKRD37 PCNPP1 RP11-39E3.5 SMIM43 WASH7P SORL1 KIAA1217 SNX18P1Y PANO1 DNAJB6 TESK1 CCN5
EFNA1 XXBAC-BCX105D18.9 GPM6A EGLN3 TMEM143 IGHV6-1 CHRNA3 ADGRF2P CHST6 OSGIN1 EIF4BP2 HNRNPA1P40 SPRED2 PRAP1 FIGNL2 HRK NNAT CHRM1 CDC50B RP11-792A8.3 FOXO1 PCSK6 BCL2L11 GSTT1 HSD3BP5
SNX8 RP11-403E24.1 UGT2B10 LONRF3 YAP1P1 RHOQP1 AP000350.6 TOLLIP DRICH1 PILRB PSMD10P1 GTF2IP7 F8A1 HNRNPA1P71 CLXN AIG1P1 RPL6P12 PHB1P8 TNFSF4 TRHDE GPR35 ADM SRP54-AS1 EMP1 DUSP5
COL17A1 KB-226F1.4 RP11-512F24.1 ERICH6B FAM43A FAM13A GSTM2 ZXDC GPR157 HMGA1P1 SEMA4B PDIA2 GOLGA7B ZNF654 KIRREL3 MPZL2 ZNF600 RNASE10 EXD3 GPR37L1 PPP1R10 FNIP1 CTD-2105E13.6 AKR1B15 RP11-407P18.1
MYO1E AKR1C1 PDE4D ANO9 RP11-635N19.2 TCF7L2 RP11-77K12.5 IFNGR2 P4HA1 AKAP7 ANKRD18B SBSPON PPP4R1L MELTF IDUA MICAL2 EVX1 MOG TENT5A PRR23C TMEM171 RELB CEACAM7 DRC3 CMB9-22P13.1
G6PC2 BAMBI IKZF5 CYTH2 RIPK4 GTF2IRD2 CTD-2540L5.9 GUCA1B IGHV3-7 ZNF585A XDH MYO7B FAM157A NWD2 CAPN2 NEDD4L KIF13B ABTB2 IRS2 LTB4R2 EPS8L3 CLYBL ZNF550 LMNTD1

Down-regulated or lower (250):
ABC7-42404400C24.1 AC000078.5 AC009120.3 ACSM1 ADGRA2 ADGRE3 ADGRG3 ADISSP AFMID AGAP14P AKT1 AL513412.1 AMOT ANKRD20A7P ANKRD36B ANKRD40 ANP32A ANXA6 APMAP AR ARAP1 ARL11 BAG4 BEX3 BLVRA
BMPR1A BMS1P1 BTBD8 C11orf21 C19orf73 C1orf216 CAPN6 CD81 CDK2AP1 CEP41 CFAP276 CFL2 CIMAP1A CMC4 CNGB3 CNTNAP3B COL15A1 COL1A1 CTB-50L17.10 CTTNBP2 CXXC5 CYB5R2 DIS3L DPH5 DTX2
DZIP1L EBAG9 EBLN2 EIF3EP2 EMBP1 EMD ESRRG F8A3 FABP5P7 FAM131B FAM149B1 FAM182B FAM218A FAM241B FAM27E3 FAM86B3P FAM86DP FAM86JP FCGR2C FKBP3 FKBP7 FN3KRP FPGS FREM2 FTH1P25
G6PC3 GAPVD1 GEMIN8 GPNMB GPR176 GPRIN3 GYS1 HDX HLA-DRB3 HMGB3P21 HNRNPA1P45 HNRNPA3P7 HSPA7 HTR1DP1 IFT81 IGFLR1 IGHV1-12 IGHV3-71 IGHV3OR16-12 IGKV1OR9-1 IKBKGP1 IRAK1BP1 IRAK3 JAKMIP2 KB-1980E6.2
KCND3 KCNJ5-AS1 KCTD9P1 KLRF1 KRTAP5-1 L3MBTL3 LAGE3P1 LAPTM4B LARS2 LCN10 LEFTY2 LMAN1 LONP2 LRRC37A4P LY6E LYNX1 LYZ LZTS2 MADCAM1 MAGEF1 MANBAL MAP3K15 MGST2 MNDA MNX1
MRGBP MRGPRF MRPL1 MRPL24 MRPS6 MTCL1 MTCO1P25 MTERF2 MYBPC3 MYO1B NALF2 NBPF14 NCF2 NDUFAF6 NECTIN4 NEK9 NFIB NHERF2 NKD2 NMB NOTCH2NLA NPC1L1 NPIPB6 NPY6RP NRROS
NUDT11 NUDT16L2P NUDT5 OXLD1 PABPC4L PCBD1 PCDHA9 PEX10 PF4 PFN2 PHYHIPL PILRA PITX1 PLA2G7 PLET1 PLXNC1 POT1 PRLR PROB1 PRPS1 PRTFDC1 PRXL2B PYGO2 RAB38 RAB3D
RANGRF RHBDD3 RHOV RNF152P1 RP11-108M9.5 RP11-1267H10.2 RP11-235E17.5 RP11-376N17.4 RP11-379F4.1 RP11-407N17.3 RP11-432N13.2 RP11-497H16.7 RP11-508N22.9 RP11-608O8.2 RP11-629F19.1 RP11-98J23.2 RP5-1065J22.4 RTP4 RXFP1 SAMD1 SAMD13 SAPCD1 SCAND3 SDHDP2 SEC63P1
SEPTIN4 SFTPA2 SFXN4 SGMS1 SIGLEC12 SLC27A2 SLC38A6 SLC43A2 SLC4A2 SMO SP6 SPART SPDYE18 SPHK2 SPMIP4 SPMIP8 SRD5A3 SSR4P1 SSTR3 ST3GAL1P1 TDRD6 TEKT2 TFAP2E TLL1 TMEM138
TMEM170B TMX4 TNFSF13 TOX3 TOX4P1 TRIM34 TRIP6 TTC13 TUBA4A TUBG2 UBL4A VENTX VN1R108P VWA8 WASH4P WDR47 WNT10A ZBTB12 ZNF114 ZNF311 ZNF658B ZNF682 ZNF724 ZNF792 ZNRD2

Gene list: Sigmoidal Gut Biopsies Psoriasis GSE150851 1
Study: GSE150851
